P2RY6 knockdown 96h A375
Homo sapiens, Enrichr library L1000 Kinase and GPCR Perturbations

Set type: genes differentially expressed after knockdown, knockout, mutation or overexpression of the named gene
Resource: https://clue.io/

Up-regulated or higher (300):
WSCD2, PJA2, KCNIP2, ZDHHC17, PLCB2, EVX1, MTNR1A, BMP7, IDE, SOX18, PCYT1B, PIDD1, EDA, KCNH1, BCAS4, STRN, CASP2, PAX3, SMAD4, PAX4, CDKL5, H2AC15, SLITRK2, AGPAT4, SLC34A1,
SPAG8, KCNB2, SMIM2, TEX13A, LOC440792, SLC2A4, SRD5A1, MYLK, BET1, ADAMTS7, TICAM1, GDNF, IFNA6, BFSP2, FGF5, DRC3, LOC100130331, SLC22A17, CTNNA1, PDC, YIPF4, DENND2A, GNG13, VN1R1, STEAP1,
LLPH, TRBV10-2, PDYN, BTN2A1, COBL, P2RY2, HUS1, SERPINA5, LOXL2, ADAM18, EXOC5, NCR2, DOCK3, MT1G, KIF25-AS1, PCDHA2, TRAF6, L2HGDH, MAPK11, FAM76A, TRAP1, SLC12A4, MYL12A, ADGB, PDGFB,
ZNF778, FNTA, LMBR1L, SWAP70, ZNF767P, PSG11, QTMAN, PCDHGA11, PTGIS, TSPO2, PVT1, NEUROD4, HR44, FN3K, RAX, FSCN2, ATG12, PRO2964, PITPNM3, FLJ13224, IFFO1, CDH16, KRT19P2, TMEFF1, GRIN2B,
BRF1, LPO, CEACAM21, LARP6, CALCR, DAPP1, IL12B, PPY2P, MYH7B, SNTB2, DDAH2, PDCD4, H4C13, RGS6, SLC25A28, PLSCR2, MAGIX, H2BC14, CDV3, WSCD1, MYH3, TRDMT1, KLHL22, SLC25A30, KCNG2,
TMCO6, ZNF549, GPR50, OR7C1, PCDHA3, SLITRK3, TNP2, ZNF79, EPB41, CHRNA4, CSNK1G1, ESR2, PRB1, SEC14L3, SLC9A2, NPR1, SLC5A4, E2F2, CRHR2, DCLK2, BTN2A3P, GJA5, MSI1, OR2B6, FAM135A,
CDADC1, RWDD2A, PSG9, GRIP1, RCVRN, DNAI1, TUT7, ASMT, LOC100131825, ZBTB25, ZIC4, SELPLG, H2BC11, ZNF343, DBF4B, TEX28, MTA2, HCN4, PAX8, RRN3P1, CYP2D6, SGTA, NPPA, SIKE1, ZNF571,
WIF1, SLC6A11, KLHL35, TPD52, TBX1, LOC400084, LILRA5, SOS1, ZNF224, SDHAP1, KIR2DL1, SUV39H2, PDX1, CD68, GADD45A, MACO1, KCNH6, MYO15A, RNF17, TIAM2, ZNF710, PDE1B, MTARC2, ZNF117, CHRNA10,
PKN2, AFF1, CIZ1, ADGRB2, RPS2P45, OCLM, RBMXL2, CEP192, FGD2, BTRC, HNF4A, PLCB1, LCP2, KCNA1, SLC25A24, EXOG, TAPT1, BRIP1, PCDHA5, PARD6B, VIM, ZP2, OR2F1, POT1, NMRK1,
CRYBG2, LOC220077, TACR1, ADRA2B, OLIG2, ATPAF2, ULBP1, RREB1, OSBPL2, ARHGAP28, SMPD1, COLEC10, NECTIN1, TREH, RAD50, DIPK2B, BDKRB1, ZNF460, ZBTB6, CSF1, ECE1, DRICH1, CRX, SARDH, TAOK3,
POM121L2, ABCC5, MRPS18C, MMP27, MAU2, ZNF154, VAC14, ABCA6, SOX1, PLA2R1, FARS2, PTPRR, HES2, ALDH1L1, RCBTB1, PCDHA6, TBL1Y, GPR162, MAK, H4C7, TLX2, CABP2, MCOLN3, MYO7B, RAP2B,
RSPH14, APC2, PCDHB8, KIAA1654, SNN, ZNF221, LBX1, LY9, GRK5, PRLR, TULP1, CD28, LPAR2, ASMTL-AS1, MFN2, LZTS1, AZGP1P1, ZC3H15, FOXE3, MC3R, CNOT4, RASGRP2, RIOK3, H3C6, POU6F2

Down-regulated or lower (300):
NUFIP1, GDF11, GRIP2, PCBP3, ARAF, HDAC7, STEEP1, ELF2, GLDC, ENOX2, ZNF384, SPTBN4, RMND5B, CTDSPL, LSM2, TMEM186, PDK3, GALNT1, RAD54L2, POLR2K, LPCAT3, DAP3, ZNF174, RBM4B, SNRPC,
RPSA, UCN, SENP3, RPLP1, LOC730227, YBX3, TGS1, PKMYT1, CHST8, SCCPDH, PIGQ, HLA-DPA1, CST2, ATP5PO, ADH5, COPS8, UBE2I, NT5M, PROS1, NUP88, C5orf15, NLE1, ZNF639, DZANK1, KIF1B,
SLC9A6, ERO1A, AHR, NKRF, SSRP1, HMGXB3, VAMP2, GSK3A, PRKAR1B, KDM8, PTPN18, ADPGK, BRF2, STIM1, ABCB6, SPTBN2, RPLP0, SETD2, NR2C1, NSL1, PIN1P1, SPON2, EPB41L2, DONSON, TSR3,
ATXN2L, NCOR2, LSAMP, SH3BP2, ZZEF1, EEF1B2, WDCP, PLXNB3, TOP3A, TBC1D10B, PIK3C2G, GFUS, DUSP13B, PRSS53, NOL6, MTHFS, RCE1, RFX7, ZNF335, IPO5, CSNK2B, CSNK1A1, CARTPT, ZKSCAN7, BRD7P3,
RHOT2, COG2, NUBP2, COIL, GPN3, SLC23A2, TRIM37, RPL10A, RPL21, STK16, DCAF6, APRT, CENPS, RPL15, SLC37A4, MTF1, ATF7IP, CCT5, KDM4A, TMEM248, DCAF8, DEFB126, AAAS, KLKB1, CST5,
PHC3, TM2D1, SLC5A3, IGHG1, BAK1, KRTAP5-9, RNF31, CRADD, PPP1CC, TMEM209, TXNRD2, PCDHB11, KBTBD4, RPS18, NDUFA9, PIGC, APOOL, NIPSNAP1, BLTP2, FEN1, RPL32, MRPS14, LGALS13, TFAP4, IFT81,
RPL19, OTUD4, OAZ2, TCOF1, HLA-DRB6, KEAP1, PLK4, EPS15, HIVEP3, DCTPP1, VCL, PBK, URB2, TTC17, RBM12, GRB2, MOS, DNA2, PAPOLA, POU3F1, GOLGA7, GPRIN2, UBR5, MACROD1, SLC25A14,
ASAH1, GAL3ST4, CLSTN3, ATF7IP2, TSC2, NDC1, TYW2, ZNF764, CALCB, PLEKHF2, GLRX3, NCAPH, ERMP1, NIPA2, LDLR, EIF4EBP2, EPB41L4B, DEAF1, SNX19, PHLDB1, ABCC2, ISG20L2, ING3, MAP2K5, FURIN,
KRT85, ZNF574, DTYMK, DNAJC8, AAGAB, PALB2, PRUNE1, WDR62, TXN2, THOC7, PIGK, MYO19, DNAJB12, CHPF2, COX5A, THAP12, ZSCAN5A, KCNK7, RTL10, PGRMC1, SPPL2B, ASCC1, ZSWIM8, DCAF15, SPCS1,
SLC18A1, POLR3K, SRP19, HEATR3, UBN1, AUP1, SPHK2, EXO1, UBE2D4, PI4KB, RPS6, ZDHHC3, TMEM74B, THOC5, HIP1R, GEMIN6, NUDT13, POLG, ZNF197, SIRT6, FAM3A, FHL3, PPP1R14B, MRM1, SARS2,
VPS33B, GLI3, CEBPB, RRP9, CACNA1B, CYB5R4, CSNK1G2, ASPHD1, RPL23A, PRKAB1, EGLN1, PBX2, CDKL2, TIAM1, NCLN, ASIC3, MYO9A, RPL3, CIC, COPS7B, USP4, P3H3, ACBD4, MUC6, MPDU1,
TRIM3, RHCE, TNK1, USP24, PDCD2, C6orf47, PRUNE2, HCFC1, SRC, ASH2L, TTBK2, SEPTIN9, CCDC51, SLC16A1, IZUMO4, POLR1G, KIR2DL2, METTL17, GPR31, KLHL25, SLC5A5, CDK11A, SCLY, EIF2B1, CLN6
